Silenced gene: ZNF575
Organism: Homo sapiens
Source: CM4AI KOLF21J CRISPRi Gene Perturbation Atlas, Harmonizome

Up-regulated genes (235):
ACACA, ACKR3, ADGB, ADRA1A, AGXT2, AIDA, AIPL1, ALOXE3, ANKK1, ANKRD63, ANO3, APOA2, AQP1, AREL1, ARK2C, ARMH2, ASB11, ASCL3, ASPDH, BANF2, BLNK, C10orf105, C18orf63, C19orf67, C1orf146,
C1orf162, C4orf50, CA7, CALCA, CAPSL, CASR, CBY2, CCDC121, CCDC83, CCL5, CCR4, CCR6, CD226, CD53, CHAD, CIMIP3, CLDN34, CLEC2B, CLEC5A, CLIC2, COL17A1, COQ6, COX4I2, COXFA4L3, CREB3L4,
CRHBP, CRIP2, CSPG4, CSRNP1, CST11, CYS1, DAAM2, DCPS, DEFB131B, DHH, DNTT, DQX1, DYNLT4, EBNA1BP2, EFCAB3, EFCC1, EMP1, ENDOD1, ERVV-1, F5, FAM161B, FBXL8, FGF4, FKBP1C, FMO1,
FOXG1, FOXQ1, GABRA6, GALNT11, GALNTL5, GBA3, GBX2, GHRH, GJB4, GMNC, GNGT2, GP1BB, GPR179, GPR78, GSTM5, GYPB, HAMP, HAPLN2, HES4, HGF, HPR, HSPA1L, HSPB7, HUS1B, IL18RAP,
IL33, IL4, IMPG1, IP6K2, ISM2, ITIH6, JPH2, KCNJ8, KCNT1, KLHL6, KRT86, LAMP5, LEF1, LOC102723971, LOC102724877, LRRC32, LYPD5, MAGED4, MAOB, MKRN2OS, MMP20, MMP3, MRPS14, MUC5B, MXD1,
NFAM1, NHERF2, NOSIP, NOX3, NOXO1, NQO1, NRIP2, NSA2, NSFL1C, NTRK2, NYX, OR14A16, OR52H1, OR9Q1, OTC, OVGP1, OVOL3, P2RX7, PADI1, PANX3, PCDHGA4, PDE4D, PDIA2, PHOX2A, PIP4K2A,
PKD2L1, PKDREJ, PLOD1, PODN, POSTN, PRB2, PRDM7, PRELP, PRR23A, PRRC2C, PRSS50, PTPDC1, PVALEF, RAB7A, RABGAP1, RGS4, RSPH6A, SAMD5, SAMHD1, SAXO1, SBK3, SCARA5, SCGB3A1, SCIN, SERPINB4,
SFTA2, SGCA, SLC15A5, SLC17A1, SLC25A34, SLC2A5, SLC36A2, SLC46A3, SLC5A5, SLC5A9, SLC6A1, SLC6A12, SLC6A20, SLC7A9, SLCO1C1, SLCO4A1, SNX17, SORT1, SP100, SPESP1, SSTR1, STRC, STYXL2, SULT1A1, SULT1C3,
SULT1E1, SUN2, SUN3, SUV39H2, SYNE3, SYTL4, TDRD10, TGM5, THSD8, TIGIT, TLDC2, TLR5, TMEM215, TMEM255A, TMPRSS3, TNFRSF6B, TNFSF15, TRAPPC3L, TRDMT1, TRIM55, TRPV5, TTBK1, TXLNB, TYRP1, UBA7,
UBQLNL, VTCN1, WDR87, ZBTB7A, ZMYND15, ZNF385D, ZNF467, ZNF492, ZNF575, ZNF804B
